# CPC006 SW480 6H-trichostatin a-10.0

Organism: Homo sapiens
Source: Enrichr library LINCS L1000 Chem Pert
Set type: genes differentially expressed after treatment with a drug or compound
Resource: https://clue.io/

Up-regulated or higher (80):
- AAK1 (AP2 associated kinase 1)
- ACKR4 (atypical chemokine receptor 4)
- ACO2 (aconitase 2)
- ADAM18 (ADAM metallopeptidase domain 18)
- ADCY1 (adenylate cyclase 1)
- ADRB3 (adrenoceptor beta 3)
- APBB2 (amyloid beta precursor protein binding family B member 2)
- ARHGAP26 (Rho GTPase activating protein 26)
- ARHGAP35 (Rho GTPase activating protein 35)
- ART3 (ADP-ribosyltransferase 3 (inactive))
- ATAD2 (ATPase family AAA domain containing 2)
- ATXN2L (ataxin 2 like)
- AURKA (aurora kinase A)
- BCAN (brevican)
- BHMT2 (betaine--homocysteine S-methyltransferase 2)
- BRD3OS (BRD3 opposite strand)
- C11orf71 (chromosome 11 open reading frame 71)
- C2CD2L (C2CD2 like)
- CCDC59 (coiled-coil domain containing 59)
- CCNA1 (cyclin A1)
- CEP68 (centrosomal protein 68)
- CLU (clusterin)
- COL4A3 (collagen type IV alpha 3 chain)
- CPNE6 (copine 6)
- CREG1 (cellular repressor of E1A stimulated genes 1)
- DNAH3 (dynein axonemal heavy chain 3)
- DNAJC9 (DnaJ heat shock protein family (Hsp40) member C9)
- DNASE1L3 (deoxyribonuclease 1L3)
- DNTTIP2 (deoxynucleotidyltransferase terminal interacting protein 2)
- EDEM1 (ER degradation enhancing alpha-mannosidase like protein 1)
- EHBP1 (EH domain binding protein 1)
- EID1 (EP300 interacting inhibitor of differentiation 1)
- EIF4B (eukaryotic translation initiation factor 4B)
- ENSA (endosulfine alpha)
- EVA1B (eva-1 homolog B)
- F11 (coagulation factor XI)
- FZD2 (frizzled class receptor 2)
- GADD45A (growth arrest and DNA damage inducible alpha)
- GHR (growth hormone receptor)
- GLRX (glutaredoxin)
- GNA15 (G protein subunit alpha 15)
- GORASP2 (golgi reassembly stacking protein 2)
- HERC6 (HECT and RLD domain containing E3 ubiquitin protein ligase family member 6)
- HIGD2A (HIG1 hypoxia inducible domain family member 2A)
- HUS1 (HUS1 checkpoint clamp component)
- IDS (iduronate 2-sulfatase)
- IFT81 (intraflagellar transport 81)
- IL13RA1 (interleukin 13 receptor subunit alpha 1)
- INPP4A (inositol polyphosphate-4-phosphatase type I A)
- KCNK10 (potassium two pore domain channel subfamily K member 10)
- KLK8 (kallikrein related peptidase 8)
- LASP1 (LIM and SH3 protein 1)
- LEPR (leptin receptor)
- LSM14A (LSM14A mRNA processing body assembly factor)
- MAN2B1 (mannosidase alpha class 2B member 1)
- MARS1 (methionyl-tRNA synthetase 1)
- MELK (maternal embryonic leucine zipper kinase)
- MFNG (MFNG O-fucosylpeptide 3-beta-N-acetylglucosaminyltransferase)
- MIA2 (MIA SH3 domain ER export factor 2)
- MIIP (migration and invasion inhibitory protein)
- NEU2 (neuraminidase 2)
- NR0B1 (nuclear receptor subfamily 0 group B member 1)
- NR0B2 (nuclear receptor subfamily 0 group B member 2)
- PADI3 (peptidyl arginine deiminase 3)
- PHC1 (polyhomeotic homolog 1)
- PROS1 (protein S)
- PRPF18 (pre-mRNA processing factor 18)
- RENBP (renin binding protein)
- REX1BD (required for excision 1-B domain containing)
- RGS9 (regulator of G protein signaling 9)
- SGSH (N-sulfoglucosamine sulfohydrolase)
- STX1A (syntaxin 1A)
- TAF1D (TATA-box binding protein associated factor, RNA polymerase I subunit D)
- TERF2IP (TERF2 interacting protein)
- WASHC3 (WASH complex subunit 3)
- WBP1L (WW domain binding protein 1 like)
- ZNF10 (zinc finger protein 10)
- ZNF355P (zinc finger protein 355, pseudogene)
- ZNF783 (zinc finger protein 783)
- ZNHIT2 (zinc finger HIT-type containing 2)

Down-regulated or lower (74):
- ABCE1 (ATP binding cassette subfamily E member 1)
- ABHD6 (abhydrolase domain containing 6, acylglycerol lipase)
- ADAMTS7 (ADAM metallopeptidase with thrombospondin type 1 motif 7)
- AGK (acylglycerol kinase)
- AGL (amylo-alpha-1,6-glucosidase and 4-alpha-glucanotransferase)
- AK2 (adenylate kinase 2)
- AKR1C1 (aldo-keto reductase family 1 member C1)
- ALMS1 (ALMS1 centrosome and basal body associated protein)
- AP1M2 (adaptor related protein complex 1 subunit mu 2)
- API5 (apoptosis inhibitor 5)
- ARHGAP19 (Rho GTPase activating protein 19)
- ARHGAP22 (Rho GTPase activating protein 22)
- ARHGAP25 (Rho GTPase activating protein 25)
- ARHGEF17 (Rho guanine nucleotide exchange factor 17)
- ARPC2 (actin related protein 2/3 complex subunit 2)
- ASIC2 (acid sensing ion channel subunit 2)
- ASMTL-AS1 (ASMTL antisense RNA 1)
- ATP2C1 (ATPase secretory pathway Ca2+ transporting 1)
- ATP6V1C1 (ATPase H+ transporting V1 subunit C1)
- BAHCC1 (BAH domain and coiled-coil containing 1)
- BCKDHB (branched chain keto acid dehydrogenase E1 subunit beta)
- CACNA1I (calcium voltage-gated channel subunit alpha1 I)
- CALY (calcyon neuron specific vesicular protein)
- CAPG (capping actin protein, gelsolin like)
- CASP3 (caspase 3)
- CCL18 (C-C motif chemokine ligand 18)
- CCL5 (C-C motif chemokine ligand 5)
- CCNH (cyclin H)
- CD164 (CD164 molecule)
- CDC25B (cell division cycle 25B)
- CDK10 (cyclin dependent kinase 10)
- CDKN1C (cyclin dependent kinase inhibitor 1C)
- CENPC (centromere protein C)
- CISD1 (CDGSH iron sulfur domain 1)
- CLN5 (CLN5 lysosomal BMP synthase)
- CTSE (cathepsin E)
- DBP (D-box binding PAR bZIP transcription factor)
- DCTN1 (dynactin subunit 1)
- DMAC2L (distal membrane arm assembly component 2 like)
- DNAH17 (dynein axonemal heavy chain 17)
- DNAJC4 (DnaJ heat shock protein family (Hsp40) member C4)
- EML3 (EMAP like 3)
- ENDOU (endonuclease, poly(U) specific)
- EPHA3 (EPH receptor A3)
- EPHX2 (epoxide hydrolase 2)
- FAM149B1 (family with sequence similarity 149 member B1)
- FAM222B (family with sequence similarity 222 member B)
- FPR2 (formyl peptide receptor 2)
- FUBP1 (far upstream element binding protein 1)
- GNAT1 (G protein subunit alpha transducin 1)
- GNB1 (G protein subunit beta 1)
- GOLGA2 (golgin A2)
- GOSR2 (golgi SNAP receptor complex member 2)
- HUS1 (HUS1 checkpoint clamp component)
- IDH2 (isocitrate dehydrogenase (NADP(+)) 2)
- ITGA8 (integrin subunit alpha 8)
- JMJD6 (jumonji domain containing 6, arginine demethylase and lysine hydroxylase)
- KDELR2 (KDEL endoplasmic reticulum protein retention receptor 2)
- LIPA (lipase A, lysosomal acid type)
- MBD2 (methyl-CpG binding domain protein 2)
- NPEPL1 (aminopeptidase like 1)
- PCM1 (pericentriolar material 1)
- PRDX6 (peroxiredoxin 6)
- PSMD10 (proteasome 26S subunit, non-ATPase 10)
- RALGDS (ral guanine nucleotide dissociation stimulator)
- REEP4 (receptor accessory protein 4)
- RFX5 (regulatory factor X5)
- RREB1 (ras responsive element binding protein 1)
- RUVBL1 (RuvB like AAA ATPase 1)
- SH3BP5 (SH3 domain binding protein 5)
- SSTR3 (somatostatin receptor 3)
- SYDE1 (synapse defective Rho GTPase activating protein 1)
- TMEM258 (transmembrane protein 258)
- ZNF324 (zinc finger protein 324)
